Organism: Homo sapiens
Source: CM4AI KOLF21J CRISPRi Gene Perturbation Atlas, Harmonizome

Up-regulated genes (275):
ZMYM4, AFTPH, OR2AT4, RGCC, RAE1, HBM, FBN1, ICAM4, RANBP3L, DQX1, MAP2K6, SEMA4D, HTRA4, SSTR5, GLB1L3, RRAD, SS18, PLPP4, KCNS2, KCNJ4, MMP2, GNG2, SGCG, CD163, NRAP,
DHX34, LRRC46, ITK, ALOX15, RBBP8NL, CSTA, PTPRH, DYRK3, RNF17, FETUB, CERS3, TRPV5, AIF1, HNRNPU, RIPOR3, HTR6, CARD9, SP140L, VCX3B, NPIPA9, LBHD1, OR2A12, CLU, SPHKAP, OR8A1,
PAM, PRICKLE4, CALML6, AIPL1, REN, DMRTC1B, WWP1, SULT1E1, FASTK, MS4A12, CACNA2D2, GSR, ECSIT, CAPSL, CPEB2, NPY2R, TRPM6, ZNF750, CAV2, SLC22A25, CKM, OR14A16, TNIP3, TMEM51, LMOD3,
SH2D7, NR0B1, APOL6, KCNJ15, KCNE2, PIK3CB, MB21D2, CLCNKA, CRX, TMEM135, LGALS2, LRP2BP, POU2F3, CD1D, NXPE1, HBA2, PLA2G4E, C11orf42, RXRG, ZNF112, CYSLTR1, GSG1L, LYZL4, CCNO, RHOV,
CST11, ARL5C, ISLR2, BCL2L15, CLEC1A, DSPP, TBXT, CLEC14A, RPA4, H2BW2, BDP1, ASB5, GPT, LPAR5, SPATA31C1, SH3TC1, DRC5, CFAP43, LGALS7B, IMMT, MS4A14, UGT2B4, RLN2, SERF1A, TYRP1,
SSBP4, GNG13, SAXO2, VMO1, POF1B, CSRP2, NTN3, F11, HHATL, AOC3, TRIM31, SATB2, MTBP, RC3H2, TRIM74, GPR75, ZBTB42, SIRT5, GOLGA8S, PDCL3, BPIFC, SLU7, XKR4, APLN, SLC22A16,
SLC39A5, OR2A5, INTS1, OR1R1, CFI, DSG3, NEURL1B, ZNF454, FAM186A, ZAR1, OR2B6, ARRDC5, OR2T8, SLC4A9, PPP1R2B, TEX13B, SLC24A3, ZNF12, ZC3H11D, TPSD1, SEL1L, SLITRK1, UBA7, DMBX1, C5AR2,
LPO, KCNA1, PPDPFL, ZEB2, SPOCK2, TM4SF19, CPLX4, RGS8, CYP4F12, RFC3, SERTM1, PLPPR5, CST1, NUDT18, NUTM2B, IQCJ, PHF1, ADRA1B, TLR8, TMEM178A, IL36G, GPR153, PRR23A, ZNF696, GPR35,
CSRP3, H3C15, CYP21A2, IL13RA2, CLEC19A, TMPRSS11D, ADGRG3, MMD, NPC1L1, PRAM1, PRG4, KIAA0825, GGTA1, DEFB109B, AEBP2, SLC25A31, ISL2, PRR22, FMO1, ST6GALNAC2, PPP1R1C, GRXCR1, MIPEP, LRRC10B, RBM18,
ZDHHC23, MOV10L1, SPATA25, DEFB106B, PTK2, SCN3A, NPSR1, HCST, LGI1, LPA, GNAT1, SLC5A7, EGR2, LRRC47, TRIM55, IL10RA, PARN, TAF7L, DHX15, EPGN, MTMR11, IP6K3, ADAD1, LGALS12, AQP4,
AAR2, NT5C1A, OR6N1, CRHBP, GSTA2, TUBA4B, ULBP1, WEE1, SERPINE1, CLEC12A, CFAP410, NPIPB13, UBQLNL, PRR35, MEIOSIN, C1QTNF2, ARR3, PCGF1, GPR78, LRRC43, TNFRSF9, OLIG2, RIMBP2, ANAPC1, GBGT1

Silenced gene: ZNF619
